Tgif1 Quiescence Self-Renewal Hscs GSE50739 1
Mus musculus, Enrichr library RNAseq Automatic GEO Signatures Mouse

Study: GSE50739
Set type: genes differentially expressed between conditions of a GEO RNA-seq study

Up-regulated or higher (250):
Inpp5b, Il1rl1, Tmem141, Gm14017, Igtp, H2-Aa, Ifit1bl1, Slc22a3, Siglecf, Sdr42e1, Emilin2, Tgif1, Pf4, Myl12a, Iigp1c, Atp6v0b, Ndc80, Btnl9, Tra2b, Cd59a, Jup, Tgm1, Prx, Clic5, Serpina3g,
Sdf2, Mbp, Trafd1, Cmpk1, Myom1, Kyat1, Armc6, Prkar2a, Gm8258, Eif4e3, Plbd1, Mkrn3, Il1r2, Slc37a1, Ca2, St8sia6, Bend4, Dusp3, Acox1, Cnn2, Fkbp11, Dapp1, Cltb, Ccdc137, Igkv4-91,
Ehd3, Srsf7, Kdm4c, Kcnc1, Gen1, Lyset, Dnah12, Klrk1, Samhd1, Slc16a3, Camk2b, Ell2, Casp1, AC133103.5, Acaa2, Me3, 4921524J17Rik, Oas3, H2-K1, Dop1a, Gm12185, Esyt1, Gm27014, Zfp654, Lat2, Slc7a8,
Klrb1b, Nmi, Slc18a2, Sord, Aqp1, Slc25a21, Lamtor3, Acsl5, Cnbd2, Rps4l, H2-Q5, Borcs5, Slfn2, Gm7972, Riox1, Osbpl8, Pon2, Abca4, Muc13, Srsf3, Sox6, Vldlr, Ca9, H2-Eb1, Rnh1,
Pcyt1a, Dnajb6-ps, Fcer1g, Ciita, Cd36, Tuba1a, Mindy3, Flt3l, Pagr1a, Hvcn1, Gm9727, Arhgdib, Mmaa, H2-T23, Fgf11, S100a1, Hrh4, Chmp5, Hcfc2, Cyren, Ctif, Ly6a, Zbp1, Fas, Stat1,
Tmem71, Fjx1, Tmx1, Myl6, Mfsd2b, Gp9, Papss2, Ca1, Rab3a, Csrp3, Nsun4, Cpa3, Fyb1, Snca, Gbp3, Aldh1a7, Zfp975, Itga2b, Cep85, Tgfb1i1, Vdr, Gm14138, Trim47, Lpin2, Tmco1,
Psat1, Hycc1, Zfp593os, Cavin2, Flrt3, Ifi205, Slc45a3, Acadl, Chl1, Adamts3, Ppil3, Zfp677, Nuak2, Gm10286, H2-Ab1, Rbm12b1, Gm20482, Ms4a2, Gm10401, Tcp11l2, Clip4, H2-D1, Gm21974, Pafah2, H2-Q7,
9430097D07Rik, Sec11c, Cd74, Cpeb4, Abca8b, Mrs2, Dlgap1, Tgtp1, Nup43, Hspa1b, Itm2c, Cyb5r2, Naip6, Tada1, Taf9b, Adgre5, Mcpt8, H2-Q6, Hcar2, Gm15459, GM20390, Itgb2, GM11518, Sub1, Atp6v1h,
Acss2, Klhl6, Ctsf, Cops9, Gm13237, Rap1b, Rab27b, Wdr72, Scamp1, Tmem101, Lbh, Acat1, Klf8, Gata2, Tmem167b, Hemgn, Zmat3, Etnk1, Zfp54, Mycl, Fundc2b, Slfn5, Gdap2, Kpna2rt, Vma22,
Rps2-ps13, Atp6v0d1, Sla, Gm19680, Znhit3, Gm20422, Alox5, Il2ra, Itk, Ifi27, Timd4, Rundc3b, Mylk3, Cpeb2, Ltb4r1, Gm7331, Zfp472, Cct6b, Npas2, Afp, Gm10644, Itpripl2, Dctn3, Arhgap11a

Down-regulated or lower (250):
Col4a1, GM10718, Zcchc3, BC034090, Sdc4, Gapdh-ps15, Abca1, Tbxa2r, Zdhhc8, Evpl, Cd19, Epop, Gm13136, Opn3, Smo, Morn4, Nat1, Padi4, Celsr2, St6gal1, Gm11992, Abcc3, Rnd3, Blnk, Fzd8,
Gm6548, Dglucy, Anpep, Cep162, Fn1, Atp9a, Cd79a, Slc66a3, Sipa1, Serpinf1, Gm15163, Spaca9, Dcaf12l1, Pnma8c, Arpp21, Rag1, Cdon, Bank1, Slc24a5, Nav1, Gfra1, Arxes2, Ranbp17, Igll1, Trim46,
Sult6b1, Gpat3, Amigo3, Tmem268, Tnf, Carmil2, RP23-325D10.3, Cplx2, Sgtb, Rbm20, Mrgpra2a, Sox12, Azin2, Pou2af1, Emp1, Babam2, Wdfy1, Mtus2, Postn, Epb41l4a, Cnn3, Lca5, Gm16415, Epb41l3, Unc13b,
Nhsl1, Hspg2, Igha, Zc3h6, Ptgr1, Ankrd6, Nectin3, Lmo7, Zfp395, St6galnac3, Cd300lb, Il6st, Cecr2, Bgn, Plekha8, Gfra2, Alpl, Cfap47, Map4k2, Vpreb3, Glis3, Slc27a1, Kcnip3, Ar, Spef2,
Zfp609, Zfp532, Il12a, Kcng1, Llph-ps2, Rasal1, Tkfc, Traf3ip2, Arhgap5, Plxna3, Lpar4, Aif1l, Rasal2, Rhbdf1, Fxyd1, Ebf1, Tox, Fmnl2, Akap12, Rhox4f, Mxra8, Dtx4, Gsta4, Tmem98, Phc1,
Speer1k, Ddx4, St8sia1, 2310022B05Rik, Sytl2, Gm21451, Lef1, Fam135a, Calcoco1, Alcam, Macroh2a2, Hip1, 5031439G07Rik, Stat4, Spag1, Pabir2, Btg3, Cd276, Bfsp2, Gprin3, Apob, Rag2, Pcdhga3, Hpse, Trpc2,
Tes3-ps, Gas6, Hmga2, Zcchc24, 1700088E04Rik, Clec1a, Pax5, Nek6, Mst1r, Galnt12, Ryr3, Maged1, Ccdc102a, Nlrc4, Mzb1, Gpc1, Clec5a, Pik3c2a, Tmtc1, Ypel5, Dleu7, Psma8, Ighv9-3, Wdr49, Reep6,
Ctxn1, Pcdhga1, Cbx2, Peak1, Mn1, Igf2r, Plekha7, Zbed3, Fam167a, Ppp1r36dn, Sulf2, Ces3a, Dntt, Zmiz1, Szt2, Ednra, Cdh2, Zfhx2, Diaph2, Bcl9, Ccdc180, Fam171b, Chst2, Tmem254, Tas1r3,
GM10722, Camk1d, Abcd2, Coxfa4l3, Rbfox2, Aifm2, Atp1b1, Wfdc2, Plxna1, Pcdhga4, Gm6793, Trp53i11, Gvin-ps3, Macroh2a1, Lrp1, D630039A03Rik, Pcdhgb1, Ift81, Wfdc17, Tmem119, Lrrc9, Celsr1, Chchd10, Ifitm7, Col4a2,
Bcam, GM42742, Notch1, Xlr3b, Angptl2, Ccdc142, Zfp618, Psme2b, Tdg-ps2, Rasgrp3, Cabin1, D630045J12Rik, Ighd, B3gnt7, Chst3, Maml3, 2210408I21Rik, Mid1-ps1, Crispld1, Pou5f1, Rab36, Ppdpf, Mpdz, Il7r, Rpl18-ps2
